Gene set: CRCGN008_HEPG2_24H:H11
Species: Homo sapiens
Database: Harmonizome dataset Carcinogenome Chemical Perturbation Carcinogenicity Signatures
Description: tiabendazole 2.51 um perturbation at 24 h in HEPG2 (Carcinogenome)
Set type: small molecule perturbation
Association: gene-small molecule perturbation associations by differential expression of gene following small molecule perturbation
Measurement: gene expression by L1000 assay

Increased expression (40):
PRR15L GSTZ1 P4HTM DYRK3 EGF ABCC5 LCN2 DYNLT3 CBR3 MAPKAPK5 UBQLN2 STK10 ARL4C EPN2 DCUN1D4 SKIC2 IKBKE PTK2 KIF20A BPHL MTERF3 RNF123 HLA-DRA ANO1 PHKA1
YPEL1 WDTC1 TLK2 SYNGR2 LAS1L STXBP2 ERI2 RAB5B IVD DHRS7B LGALS1 ERO1B TRIM24 UCMA DRAP1

Decreased expression (39):
PCNA LDHD ZNF586 C2CD5 TLCD3A ALDH1A1 TIMM9 SLC7A5 FAIM HLA-DMA ST6GALNAC2 FGFR4 VDAC1 HMGCS1 ZMIZ1 TARBP1 SPAG4 CDC25B OXA1L FOS RNF167 PROS1 DDIT4 GLOD4 AK4
CASP7 RBM34 DNAJC15 HSPA8 PLXDC2 ASAH1 TMEM230 VWF STMN1 RASSF2 RINT1 PLEKHA5 ESF1 SULT1C4
